Cyclin Β-Catenin Facilitate Radioresistance GSE143147 1
Mus musculus, Enrichr library RNAseq Automatic GEO Signatures Mouse

Study: GSE143147
Set type: genes differentially expressed between conditions of a GEO RNA-seq study

Up-regulated or higher (250):
Acat1 Aco2 Actr1b Add2 Afdn Ahsa1 Akr1c19 Alcam Ampd2 Ankrd27 Anxa1 Anxa6 Apba2 Apeh Arhgap18 Arhgap21 Arhgef9 Arrb2 Atxn7l3b B4galnt4 B4galt1 Bckdha Bcl9l Becn1 Bicd2
Bmerb1 Bmpr2 Bms1 Brd10 Brpf1 Camk1d Casc3 Ccdc80 Ccnyl1 Cd164 Cdc42bpa Cdh2 Cdk12 Cdk16 Cds2 Cenpf Cfap36 Chd3 Clip1 Cmip Col7a1 Creb3l2 Csk Ctif Cttn
Cul4b Cyfip2 Cyp24a1 Dcaf6 Dctn1 Ddhd2 Dennd4c Dennd5a Denr Diaph1 Dlg5 Dnajb12 Dock1 Drosha Edn1 Eea1 Egln2 Ehbp1 Eif3f Elfn2 Elp1 Ensa Epb41l1 Epn1 Erc1
Erlin1 Ero1a Esyt2 Evl Fam117b Fam171a1 Farp1 Foxp4 Frmd3 G3bp2 Gabra5 Ganab Glis3 Gm15801 Gm19807 Gm5421 Gm8783 Golga2 Gpbp1l1 Gpc1 Gpc6 Gse1 Gtf3a Habp4 Hars1
Hdac1-ps Hdlbp Hexim1 Higd1a Hivep2 Hsdl2 Hspa5 Igf1r Igf2 Igfbp4 Inhbb Jade1 Kdm2b Kdm2a Kdm6b Kif1c Kif3c Klf6 Kmt5b Lmna Lonp1 Lonp2 Luc7l2 Macroh2a2 Map3k6
Map4k4 Mapkapk3 Mapt Pcm1 Mbd5 Mgat5b Mical2 Mlec Mmp14 Mrc2 Mrfap1 Mtss2 Myef2 Mylk Myo18a Myo9b Nacc1 Ncoa3 Ndufs2 Nedd4l Nfe2l1 Nosip Npr3 Nprl3 Nudc
Nudcd3 Numa1 Nup210 Ogfr Pafah1b2 Pak4 Pcdh10 Pcdh9 Pcnx3 Pdss2 Perp Pfkfb3 Pfkl Pgm2l1 Phtf1 Pip4k2b Pkn1 Plekhm2 Pmepa1 Polr3h Pparg Ppp1r9b Ppt1 Prdx4 Prkag2
Psmc3 Ptpa Rab11fip3 Rab3gap1 Rab5a Rabl6 Rhbdf2 Rhob Rin2 Rock2 RP24-380D10.3 Rpl26-ps2 Rrbp1 Rxrb Sart1 Sec13 Septin9 Setd7 Wbp4 Sf3b2 Sgms1 Sh2b1 Sipa1l1 Sipa1l3 Ski
Slc39a7 Smarce1 Smc1a Snd1 Sox12 Stat3 Stk38 Taf15 Tars2 Tbc1d10b Tbc1d22a Tbc1d5 Tbc1d9 Tbc1d9b Tcf3 Tenm3 Tex2 Tgfbr1 Thoc5 Tm9sf4 Tmx3 Tnip1 Tns3 Tpm4 Triobp
Tsc22d1 Tshz1 Ttc7b Tuft1 Ubp1 Unc13b Unc45a Unk Vat1 Vav3 Vcan Vps53 Wbp11 Wdr1 Wipi2 Wsb1 Zbtb4 Zbtb44 Zdhhc16 Zfp618 Zfp664 Zfyve28 Zmym3 Zmynd8 Zw10

Down-regulated or lower (250):
9130008F23Rik, Abcb6, Abhd4, Acp2, Ago3, Ahctf1, AI837181, Aif1l, Als2, Ampd3, Antxr2, Apex2, Appbp2, Arfip2, Arhgef39, Arhgef40, Asph, B3galt6, BC037034, Brms1l, Btbd7, Cbfb, Cbr1, Ccnd1, Ccng1,
Ccnk, Ccnt2, Cd82, Cdc42se2, Cdkn1b, Cebpa, Cherp, Chpf2, Cip2a, Cnih1, Cnot11, Cops6, Csgalnact2, Cstf3, Cuedc2, Cul2, Cyb5r2, Ddx21, Dennd4b, Dicer1, Dpp8, Dusp6, Dync1h1, E2f5, Eef1b2,
Eef1g, Ehd1, Eif3e, Epb41l4b, Eri1, Ets1, Etv5, Exoc8, F8a, Fam135a, Fbxl18, Fbxo30, Fbxw11, Fem1c, Fgf2, Fhip2a, Fibp, Fnta, Frs2, Fstl1, Ftsj3, Fubp3, Fus, G6pdx, Galk1,
Gcsh, Ggcx, Galt, Gm10167, Gm11625, Gm12587, Gm13408, Gm14127, Gm15653, Gm17791, Gm6136, Gm7776, Gm8292, Gpr180, Gps2, Gpx1, Grina, Gsr, H1f0, H2-M3, H2-M5, Hectd2, Hes7, Hipk3, Hmga1,
Hmgb2, Hmgcr, Hmgcs1, Htra2, Hycc2, Idh3b, Ints6, Irf2bp1, Kbtbd7, Elk3, Klhl28, Klhl42, Klhl5, Krt7, Krt81, Lactb, Laptm4a, Lemd3, Lin7c, Lrig1, Lysmd2, Man2c1, Map2k1, Mettl1, Mier3,
Atr, Mmp17, Mgat2, Mri1, Mrpl20, Msto1, Mta2, Mtmr9, Mycbp2, Naa30, Nabp1, Nav3, Ncdn, Nelfe, Nfkb2, Nfkbia, Nkiras1, Nkrf, Nrarp, Nup153, Nup214, Orc3, Ormdl2, Paqr3, Pax2,
Pcif1, Pgm5, Pgp, Phaf1, Pik3c2a, Pip4k2c, Pip4p1, Pnn, Polr2g, Ppp1r10, Ppp2r1b, Ppp4r3b, Preb, Prkaa1, Prr13, Psmc5, Psme2, Pspc1, Ptdss1, Ptges2, Ptgr1, Pus7, Pygl, Rab12, Rab13,
Rab8b, Rack1, Rbm14, Rbm15, Rfc5, Rin1, Rnf167, Rnf25, Rpl10-ps6, Rpl10l, Rpl19-ps1, Rpl28, Rpl35-ps1, Rpl7-ps8, Rprd1a, Rps17, Rps2, Rrn3, Rsrc2, Sacs, Samtor, Senp3, Sephs2, Sfrp1, Sfxn3,
Shisa4, Slc12a2, Slc16a2, Slc25a11, Slc35f2, Smg5, Snx17, Spen, Spry4, Spryd4, Srp54a, Srp9, Srrm1, Stk17b, Taf10, Tbc1d2b, Tcerg1, Terf2, Tigd5, Timcc, Tlcd1, Tmem203, Tmem245, Tmpo, Tnpo1,
Tprkb, Trim47, Trmu, Trpt1, Tst, Tti1, Ttll4, Tut7, U2af2, Uchl5, Ucp2, Upf1, Utp15, Uxs1, Wee1, Wnt10b, Xiap, Ythdf3, Zbed6, Zc3h10, Zc3h11a, Zfp451, Zfp740, Zic5, Zswim8
